CPC017 ASC 24H-digitoxin-10.0
Homo sapiens, Enrichr library LINCS L1000 Chem Pert

Set type: genes differentially expressed after treatment with a drug or compound
Resource: https://clue.io/

Up-regulated or higher (218):
A2M, A4GALT, ABHD2, ACRV1, ACSBG2, ACTB, ADAMTS7, ADCYAP1, ADRA1A, AHNAK, ALDH3B2, ANGPTL2, ANKRD36BP2, ANP32A, ANXA4, AOC4P, AP2S1, APOO, AQP1, ARG2, ARHGAP28, ARHGAP32, ARHGDIA, ARL6IP4, ARRB2,
ATG12, ATG4B, ATP1A1, ATP2A3, ATP5F1D, ATXN10, B3GALNT1, BAG4, BAMBI, BBS4, BCL7C, BDH2, BRD3OS, BTG1, BTG3, BTN2A2, BZW1, C11orf71, C1orf116, C6orf62, CA12, CA5BP1, CACNA1D, CALU, CASP10,
CASP4, CAV1, CBX3, CCDC59, CCDC6, CCL25, CCND2, CD59, CD6, CD93, CDC42BPA, CDK4, CDKN2A, CDON, CEACAM1, CEACAM21, CENPF, CEP104, CES3, CFH, CHAF1A, CHTOP, CNTNAP2, COA1, COL6A3,
COPS8, CPB2, CREB1, CRKL, CSNK1A1, CSNK2A1, CSTF2T, CTBP1, CTNNA2, CTNNA3, DAP, DBI, DCN, DDB1, DDX4, DEXI, DKK3, DNAAF2, DNAJC24, DPM2, DTL, DTNA, DUSP3, DYSF, EED,
EI24, ELAC2, ELF5, ENTREP3, ERBB3, ESR1, EVL, EYA1, F7, FAM174C, FAM234B, FAM53C, FBLN1, FBXW10B, FGA, FGF6, FOXF1, FOXN1, FXYD3, GAPDH, GARRE1, GFRA2, GIN1, GLRA3, GLRX3,
GLYR1, GNAS, GPR107, GPR22, GRIK1, GSTM1, GTPBP3, GUCY1B1, GUF1, GYS1, H2BC4, HAGH, HAVCR1, HCG4B, HCRT, HNF4G, HOXA11, HTATSF1, IL16, INKA2, ITGB1, ITGB2, KCNK1, KCNS3, KERA,
KIF5C, KLF9, KLHL26, L1CAM, LAMA2, LIMCH1, LOC220594, LOC440434, LONP2, LSR, LYRM9, MACF1, MAGED2, MATR3, MBNL1, MPIG6B, MTERF4, MYL9, NFE2L2, NPAS2, NR1H2, NRXN3, NTRK2, NUP93, NUSAP1,
NXT2, ODR4, OGFOD3, OTOF, P4HA2, P4HTM, PNP, POLE2, PRCP, PSIP1, PTK2B, PWP1, QTGAL, RAB3B, RAB3GAP1, RAD50, RBMS1, RNGTT, RNH1, SERPINA6, SGCB, SLC30A3, SMARCC1, SMC1A, SNRPD1,
SOX11, STUB1, SZRD1, TAF1A, TAF6, TIMM17B, TIMM44, TIMP2, TMEM97, TNFAIP8, TNPO2, UBE2C, UBQLN2, VAT1, VWA7, WASF3, WASHC3, ZKSCAN5

Down-regulated or lower (210):
ACAT2, ACKR1, ACSBG1, ACSL5, ACTB, ACTN1, ACTR8, ADAM20, ADAMTS6, ADH5, ADORA3, AFM, AGER, AKAP10, AKAP9, ALAS1, ALDH4A1, ANAPC2, AP2B1, AP3S2, APOBEC3G, APOC4, APOD, ARHGAP15, ARHGAP33,
ARMC8, ARMC9, ARPP19, ASF1A, ASGR1, ASGR2, ASPH, ATF4, ATP2A3, ATP2B2, ATP6V0E2, ATP7A, ATP8B2, ATP9B, ATRAID, ATRX, AVIL, B3GALT1, B3GNT4, B4GALT1, BAZ2A, BBIP1, BNC2, BRCA2, C19orf53,
CALM3, CANT1, CASKIN2, CASP2, CASQ2, CBX8, CCDC144A, CCHCR1, CCNL2, CD24, CD4, CD40, CD81, CDC14A, CDC5L, CDKL2, CDKL3, CEACAM5, CEBPA, CEBPD, CENPC, CEP43, CFAP410, CHRNG, CLDN18,
CLEC7A, CLN3, CNGB1, CNPY4, COCH, CORO1A, COX6A2, CPNE6, CRADD, CREB1, CREM, CRYGA, CRYGB, CRYGC, CRYL1, CRYZ, CSNK2A1, CSPG4, CSTF1, CTNNA1, CX3CL1, CYLD, CYP2W1, DBP, DCAF6,
DCC, DDX17, DDX47, DIAPH1, DICER1, DIO3, DLEC1, DMAC2, DMAC2L, DOCK9, DST, DTX2, DUSP22, ECHDC2, EFCAB14, EIF3G, EIF5A, ELK1, EML3, EMP1, ENPP1, EP300, EPRS1, EPS15L1, ERGIC3,
ETHE1, EVA1B, FASTKD2, FBXL6, FIS1, FN1, FXR2, FZD4, GABPB1-IT1, GALNT10, GALNT6, GALR3, GDF11, GGA1, GHR, GJA4, GLOD4, GMDS, GMNN, GNAI2, GRIN2D, GRN, H2BC8, HBB, HBQ1,
HDLBP, HESX1, HFE, HLA-DRB6, HMGCS1, HMOX2, HSD17B12, HSP90AA1, ID4, IFRD2, IGF2R, IHH, IL22RA1, IL27RA, JMJD7, KDSR, KIT, LYRM1, MISP, MPC2, MVB12B, NAV2, NUP133, OXSM, PAK4,
PATJ, PECR, PLEKHH3, PLS1, PMM2, POLG2, PRKAR1B, PSMD13, PSMG1, PTPN21, RAB27A, RADX, RECK, RETREG2, RPP38, SLC25A14, SLC75A1, SNHG20, SPP1, SRC, STXBP2, TCAF1, TERF1, TLR4, TMED10,
TMEM258, TRIM2, TUBB6, USP22, VEGFB, WIPI1, ZDHHC6, ZNF410, ZNF821, ZNF83
